Set: PSMA1
Species: Homo sapiens
Database: Harmonizome dataset LINCS L1000 CMAP CRISPR Knockout Consensus Signatures
Description: proteasome (prosome, macropain) subunit, alpha type, 1. The proteasome is a multicatalytic proteinase complex with a highly ordered ring-shaped 20S core structure. The core structure is composed of 4 rings of 28 non-identical subunits; 2 rings are composed of 7 alpha subunits and 2 rings are composed of 7 beta subunits. Proteasomes are distributed throughout eukaryotic cells at a high concentration and cleave peptides in an ATP/ubiquitin-dependent process in a non-lysosomal pathway. An essential function of a modified proteasome, the immunoproteasome, is the processing of class I MHC peptides. This gene encodes a member of the peptidase T1A family, that is a 20S core alpha subunit. Alternative splicing results in multiple transcript variants encoding distinct isoforms.[provided by RefSeq, Jan 2009] (NCBI Entrez Gene Database, 5682)
Link: https://ncbi.nlm.nih.gov/gene/5682
Set type: gene perturbation
Association: gene-gene associations by differential expression of gene A following perturbation of gene B
Measurement: gene expression by L1000 assay

Increased expression (250):
HSPA1A, HMOX1, MLLT11, IL1B, SERPINB2, CXCL8, CXCL2, CXCL1, SCGB2A1, SERPINA1, ABHD4, SCPEP1, NIBAN1, LTF, CD55, TGFBR3, MAN2B1, GAB2, ANXA1, TCN1, JMJD6, VLDLR, HSPA6, ABCC5, CX3CR1,
TACSTD2, S100P, CSRP2, PITX3, YBX3, MME, IPO13, HSPH1, SLC39A8, MKNK2, SOD2, G0S2, EIF5, IFRD1, TNFAIP2, IL6, SHOX2, SPP1, CYP4B1, HSPB8, GCH1, ADGRL2, SLC18A1, B3GNT2, CDKN1A,
ALDH1A1, GABRP, AKR1C2, GOLM1, EIF5B, NPC1, CEACAM6, GOLGA8H, HLA-DQA1, LCN2, CRABP2, NXF1, MSX1, DPP4, HOXB2, AZGP1, MS4A3, NEAT1, AOC1, CXCL3, MICB, HSPA4L, ZFHX3, SPAG9, SLC2A5,
GABPB1, ECM1, ANKRD11, ADM, MEIS2, HSPA2, FXR1, PSAP, DEFB1, LCP1, HSPA9, BAG3, ALAS1, CD14, RMC1, MAP3K8, NR2F2, RIPK2, ZC3H12A, DNAJA1, SCGB1A1, LYN, INSR, UCP2, SGK1,
CCN2, CD93, ALOX5, HBB, LAMP1, PPP1R15A, TUBB2A, OLR1, CANX, HSP90AB1, BTG3, RAPGEF2, AKR1C1, EIF2AK3, LITAF, KIF2C, MEG3, C1QB, CHGB, GRN, PAK1, ACTB, DHRS7, STOM, LEF1,
RGS5, AKAP8L, LHFPL2, PXDN, AKAP17A, GADD45A, JAK1, CBR3, EGFL6, IER5, HBEGF, LGALS8, RBMS1, SLC7A8, CNOT4, GPRC5A, GNS, ITSN2, PTGER4, GABARAPL1, VCP, FERMT2, HSD17B12, OFD1, BPI,
KRT23, PITX1, SEZ6L2, AP1G1, MAFG, CCL4, RGCC, FNDC3B, RGS4, REL, PLTP, CSNK2A2, ELANE, EML1, TRAF3IP2, MAP1LC3B, RIOK3, TNFAIP3, EPB41L3, IL33R, TUFT1, NEBL, ACSL1, MAN2A1, RANBP9,
RTN1, CXCL6, IL18, BCL2A1, SHC1, RABEP2, IFI16, LPIN1, GFPT2, AKR1C3, MCM2, WFS1, CRABP1, GBE1, MARCHF3, QPCT, GRIA2, MIR22HG, LRRFIP1, FNBP1, SLC18A2, CRISP3, SFRP4, PPP1R13B, RYBP,
WT1, TNIP1, COBLL1, NEFH, C3orf52, ROGDI, TAC1, GUCY2C, BLVRB, S100A11, EPHX1, KIF14, P4HB, UBXN7, TIMP2, MNDA, HIRA, KLF2, PRKCD, PKD1P1, ALOX5AP, FCER1G, CTSH, ARHGEF7, PRG2,
CEMIP, TESK1, CFB, DST, SQSTM1, RUFY3, GATA2, CST1, SRSF5, SYNE2, PRKD2, MACO1, ARID5B, PRAME, CTSD, RSRP1, GATA6, PRKCH, ME1, OLFML3, CEACAM8, DYNC1H1, UBB, DLK1, RRAGD

Decreased expression (250):
AREG TSPAN4 IFITM1 CXCL14 TYRP1 AKR7A2 STAP2 IFITM2 DKK3 EREG GSTM3 DDX60 PRKCB OLFM1 LUM ID1 NETO2 NUCKS1 ABCC3 BST2 SUCLG2 CHMP4A ITGAE SIRT3 LTBP1
KRT17 RAMP1 CBR4 ADO CPS1 COG2 IGFBP4 TRMT5 FEZ1 TXNIP MMD AMDHD2 CLCA1 HADHA PAN2 LANCL1 PRDX2 HPF1 ENOSF1 COA3 PRDX4 COL1A2 RPA3 PRAF2 OAS1
IGFBP5 FGFR3 TIPRL SLC16A6 DCT SRD5A1 HAL DSP ENPP1 LY6E NSL1 S100A4 LSM4 IFITM3 AKR7A3 THY1 DPM3 CDCA4 SLC27A5 RIN2 L1CAM PSMB9 TFF1 FST HMGN2
THYN1 ZBTB18 UBE2E3 RPL39L IARS2 RNF141 LAPTM4B ADARB1 ELOVL6 ERLIN2 EXOSC4 FAM216A ST3GAL5 ATF1 CD36 IMPA2 CTSK NRIP1 SLC39A4 TSC22D1 IFI6 CHMP6 TST TMEM106C TCEA2
IGF2BP3 IGFBP1 ICAM3 PCMTD2 PDE2A COL3A1 LSM2 NUDT1 CBS S100A2 ADD3 TAX1BP3 HSD17B8 SUV39H1 PPP3CA SPINK2 BRD3 ANGEL2 PPA2 IKBKE DHFR EGLN3 CCR5 SLC25A15 NDUFB7
PMEL NTHL1 ERBB3 H2AC6 BCL11B HMGN4 RARRES2 TSKU HMGCL MYL5 BRCA1 GSTT1 HMGB3 CD9 NUDT6 LYRM1 SPINK4 SOX9 ZDHHC4 ETFB MRPS16 PPIC CBX3 LYPLA1 DMAC2L
YEATS4 TLR4 XAF1 SLC30A9 DEGS1 NUDCD3 SNU13 STAT5B SPARC LEPROTL1 CCNB1 CCDC85B BOLA1 PCYOX1L POSTN DACH1 MRPL24 GINS1 PITPNC1 MET CBY1 SLC37A4 CCL21 LRBA L1TD1
C1RL HMGB1 POLR2L P3H4 VAMP5 GALE PIK3R1 DSC1 PEX10 ENTR1 PPP3CB KRT1 RNASEH2A PLAT IGFBP3 TMEM106B HNRNPH2 DET1 DCK ST6GALNAC2 MYLK UGT2B17 KIF20A MRPL20 DHRS1
EXOSC8 COA1 ARB2A COQ2 H2AC25 AMIGO2 KIF1B AURKA MARCKSL1 OARD1 ASH2L EPAS1 ARFIP1 PRUNE1 DCTPP1 FGA C5 SERPINB6 ACADM ERI2 BET1 PRSS3 RARRES1 MRTFB NPTX1
RBM3 RXRA TIMP3 PGF NPY1R OXCT1 RPS6KA5 PURA TMEM45A SNCA PALLD CXCL13 EI24 CDC25B GSPT2 LIN7C TMEM187 EIF4E2 SAP30 HR SORT1 KYNU DDIT4 DSG1 CSRP1
